Salicyl-Alcohol
Homo sapiens, Enrichr library LINCS L1000 Chem Pert Consensus Sigs

Set type: genes differentially expressed after treatment with a drug or compound
Resource: https://maayanlab.cloud/sigcom-lincs/#/Download

Up-regulated or higher (243):
ABAT, ABCF3, ABHD10, ABHD17A, ACKR3, ADAM9, ADD3, AK1, ALDH3A2, ANPEP, AP5M1, APMAP, ARL6IP1, ARMCX6, ASS1, ATMIN, ATP6V0E2, ATP8A1, ATP9A, AURKA, BBX, BEX1, BTN3A1, BTN3A3, BUB3,
C2CD5, CA11, CAMK2N1, CAMP, CASP3, CAT, CCDC85B, CCDC88A, CCNA2, CCNB1, CCNF, CDC20, CDCA8, CDK1, CDKN3, CENPT, CERK, CHGB, CHI3L1, CHST12, CIRBP, CLASRP, CLDN5, CLEC3B, CLIC2,
CMC2, COL4A3, COX7A1, CPNE1, CPNE3, CXCL6, CYTH1, DACT1, DHRS2, DNAJB14, DPYD, DPYSL2, DPYSL3, ECI2, EFEMP1, EMP2, ENC1, ENO2, EPHX1, ERBB2, ETFB, FABP1, FADD, FAM3C, FASTKD1,
FCGBP, FERMT2, FOXO4, FPGS, FSCN1, G0S2, G6PD, GABARAPL2, GINS1, GLOD4, GLS, GMFB, GMNN, GNA11, GNAI2, GNPTAB, GOLGA8A, GPC3, GPM6A, GSDMB, GSTM3, GTPBP8, HADHB, HMGB2, HNMT,
HOMER1, IDH1, IGF2BP2, IGLL1, IGSF6, IMPA1, INSR, IQGAP2, KAT2B, KAZN, KIF20A, KIF2C, KIF4A, KLHDC2, KLHL24, KRAS, KRT20, LCN2, LDLRAD4, LEFTY1, LEPROTL1, LGMN, LY75, MAB21L1, MAOA,
MAP1B, MGST3, MID1, MID1IP1, MINK1, MMP2, MPC1, MSH6, MT1G, MT1M, MXRA7, MYBL1, MYL12B, NARF, NCAM1, NDC80, NDRG3, NEK7, NOSIP, NR1D2, NSL1, ODAM, OLFM4, P4HA1, PARL,
PCK1, PCYOX1, PDGFRA, PDP1, PDPK1, PFN2, PHKA1, PIK3R1, PIMREG, PLA2G15, PLA2G2A, POLB, PPP2R5C, PPP4R1, PSD3, PSMG2, PSRC1, PTP4A2, PTPRA, PTTG1, PTX3, PVALB, RAB40B, RACGAP1, RALGDS,
RAP1GAP, RAP2A, RBL2, RBM12B, RBP1, RECK, REG3A, RGS4, RPS6KA1, RRM2, RSBN1, RTN1, S100A13, SACM1L, SAP30, SASH3, SCARB2, SCG5, SDC2, SGCE, SH3BGRL3, SI, SIKE1, SLC25A4, SMURF2,
SNX2, SNX6, SORT1, SPAG16, SPATA20, SPINK1, SSBP2, STXBP3, SUCLG1, SULT1A1, SYT17, TAGLN, TAX1BP3, TCEAL1, TCIRG1, TENT4A, TFRC, TIA1, TIMP4, TMEM106B, TMOD1, TMT1A, TOP2A, TOX3, TPST2,
TRAPPC3, TRAPPC4, TSNAX, TSPAN5, TSPAN7, TUBA4A, UBE2D1, UGCG, VAPA, WASL, WDTC1, WFS1, WSB1, ZBTB38, ZIC1, ZMIZ1, ZNF580, ZW10

Down-regulated or lower (246):
ACLY ADAM28 ADGRG6 AHNAK AHNAK2 AIDA ALDH3A1 ALOX15B ANXA1 ANXA2 ANXA5 ARHGDIB ASNS ATF3 ATF4 ATG3 AVEN BAG3 BBOX1 BHLHE40 BTG3 C3 CALCRL CANX CAPN6
CCDC86 CD200 CD37 CD48 CD55 CD74 CD93 CDCA4 CDH1 CDK2 CELSR1 CERS2 CHD7 CLIC4 CLTB COL15A1 CPA3 CSF2RB CSTB CTNNAL1 CTSS CX3CR1 CYBA CYP2J2 DAZAP2
DCTD DDIT3 DDIT4 DHRS9 DNAJB9 DUSP1 DUSP14 DUSP4 DUSP5 ECPAS EGFL6 EIF2S3 EIF5 EIF5A ELF1 ENTPD1 EPS8L1 FASN FBN2 FCER1A FHL2 FKBP11 FOLR1 FOS FRY
FRZB FXYD3 GAB2 GABPB1 GADD45A GADD45B GDF15 GEM GLRX GPER1 GPRC5A HAL HERPUD1 HEY1 HLA-B HLA-C HLA-DOB HLA-DPA1 HLA-DRA HLA-DRB1 HMOX1 HSPA1A HSPA4 HSPA5 HSPA6
HSPA9 HSPB1 HSPB8 HSPH1 HUWE1 IDO1 IER3 IFI16 IFI27 IGFBP3 INHBA IQGAP1 ISG20 ITGA6 ITPR3 JAK1 JAM3 JCHAIN KANK1 KLF6 KMO KRT18 KRT2 KRT6A LAMP5
LEF1 LRIG1 LTBP1 LXN LYZ MAFB MAL MAP4K4 MCL1 ME2 MECOM MGP MIA MUC16 MYB MYC MYOF NEDD9 NOLC1 NPM1 NQO2 NR2F2 NR4A2 OSBPL10 P2RX5
P4HB PCSK6 PDE4B PDE8A PDZK1 PELI1 PERP PGF PLAT PLIN2 PLXNC1 PNP POSTN POU2AF1 PPBP PPIB PPP1R15A PRKDC PRNP PTGS2 PUM3 RAB32 RAC2 RAD23B RCN1
RELB RGCC RGS10 RGS2 RGS5 RIPK4 RPS17 RSL24D1 RUNX3 S100A10 S100A2 S100P SAT1 SCRN1 SCUBE2 SDC1 SEC14L1 SEC61B SEL1L3 SEMA4A SERPINA1 SERPINB2 SET SFRP1 SGK1
SH3GLB1 SHMT2 SIAH2 SIK1 SLC17A3 SLC27A2 SLC35F2 SLC3A2 SLC47A1 SLC7A1 SLPI SMARCC1 SMU1 SOX17 SPINK5 SPON2 SRM ST7 STC1 STC2 TACSTD2 TFPI2 TGFBI TGM2 TIMELESS
TJP1 TJP2 TMED10 TNC TOMM22 TPBG TRIB3 TRIM22 TRIP6 TSC22D3 TXN TYRP1 VIM VWF WFDC2 WNK1 XBP1 XPOT YBX3 ZC3H4 ZC3HAV1
